# CPC014 MCF7 6H-t018500-10.0

Organism: Homo sapiens
Source: Enrichr library LINCS L1000 Chem Pert
Set type: genes differentially expressed after treatment with a drug or compound
Resource: https://clue.io/

Up-regulated or higher (49):
- NPM1 (nucleophosmin 1)
- ATP6V1E1 (ATPase H+ transporting V1 subunit E1)
- KAT8 (lysine acetyltransferase 8)
- NPEPL1 (aminopeptidase like 1)
- NR4A1 (nuclear receptor subfamily 4 group A member 1)
- TRAM2 (translocation associated membrane protein 2)
- ADCY1 (adenylate cyclase 1)
- IGKC (immunoglobulin kappa constant)
- TAPBPL (TAP binding protein like)
- HAVCR1 (hepatitis A virus cellular receptor 1)
- RPA1 (replication protein A1)
- SIGLEC8 (sialic acid binding Ig like lectin 8)
- NRG1 (neuregulin 1)
- PLSCR2 (phospholipid scramblase 2)
- ZWINT (ZW10 interacting kinetochore protein)
- AASS (aminoadipate-semialdehyde synthase)
- SLC29A1 (solute carrier family 29 member 1 (Augustine blood group))
- NQO2 (N-ribosyldihydronicotinamide:quinone dehydrogenase 2)
- ZNF365 (zinc finger protein 365)
- ITFG2 (integrin alpha FG-GAP repeat containing 2)
- KDM4A (lysine demethylase 4A)
- FSD1 (fibronectin type III and SPRY domain containing 1)
- KDR (kinase insert domain receptor)
- ITPR1 (inositol 1,4,5-trisphosphate receptor type 1)
- SERPINB13 (serpin family B member 13)
- TDRD3 (tudor domain containing 3)
- PARM1 (prostate androgen-regulated mucin-like protein 1)
- CEP68 (centrosomal protein 68)
- PPP6R1 (protein phosphatase 6 regulatory subunit 1)
- RREB1 (ras responsive element binding protein 1)
- NCR3 (natural cytotoxicity triggering receptor 3)
- MIA2 (MIA SH3 domain ER export factor 2)
- NPHP4 (nephrocystin 4)
- DTNA (dystrobrevin alpha)
- ARHGAP28 (Rho GTPase activating protein 28)
- SPICE1 (spindle and centriole associated protein 1)
- IMPG1 (interphotoreceptor matrix proteoglycan 1)
- TRAP1 (TNF receptor associated protein 1)
- ITGA4 (integrin subunit alpha 4)
- CYP1A2 (cytochrome P450 family 1 subfamily A member 2)
- IFT122 (intraflagellar transport 122)
- CLU (clusterin)
- ENSA (endosulfine alpha)
- PATJ (PATJ crumbs cell polarity complex component)
- TERF1 (telomeric repeat binding factor 1)
- REEP4 (receptor accessory protein 4)
- MDN1 (midasin AAA ATPase 1)
- IGHMBP2 (immunoglobulin mu DNA binding protein 2)
- ARF6 (ARF GTPase 6)

Down-regulated or lower (43):
- ACYP2 (acylphosphatase 2)
- BCLAF1 (BCL2 associated transcription factor 1)
- BAHD1 (bromo adjacent homology domain containing 1)
- APOC4 (apolipoprotein C4)
- DCHS2 (dachsous cadherin-related 2)
- EFNA5 (ephrin A5)
- AGK (acylglycerol kinase)
- RAI14 (retinoic acid induced 14)
- ATG9A (autophagy related 9A)
- CXCR1 (C-X-C motif chemokine receptor 1)
- CCL18 (C-C motif chemokine ligand 18)
- CASP2 (caspase 2)
- CEACAM5 (CEA cell adhesion molecule 5)
- BACE2 (beta-secretase 2)
- CAMK2A (calcium/calmodulin dependent protein kinase II alpha)
- RSRP1 (arginine and serine rich protein 1)
- DPYD (dihydropyrimidine dehydrogenase)
- DNAJC2 (DnaJ heat shock protein family (Hsp40) member C2)
- ATP2C1 (ATPase secretory pathway Ca2+ transporting 1)
- DSCR4 (Down syndrome critical region 4)
- CACNB1 (calcium voltage-gated channel auxiliary subunit beta 1)
- HNRNPH2 (heterogeneous nuclear ribonucleoprotein H2)
- TFDP1 (transcription factor Dp-1)
- AFF1 (ALF transcription elongation factor 1)
- HLA-DPA1 (major histocompatibility complex, class II, DP alpha 1)
- NALF2 (NALCN channel auxiliary factor 2)
- DOCK6 (dedicator of cytokinesis 6)
- IGHM (immunoglobulin heavy constant mu)
- ASGR2 (asialoglycoprotein receptor 2)
- ASMT (acetylserotonin O-methyltransferase)
- HLTF (helicase like transcription factor)
- CAPRIN2 (caprin family member 2)
- ADGRB1 (adhesion G protein-coupled receptor B1)
- HFE (homeostatic iron regulator)
- HLF (HLF transcription factor, PAR bZIP family member)
- RAB27A (RAB27A, member RAS oncogene family)
- EXT2 (exostosin glycosyltransferase 2)
- ARRB2 (arrestin beta 2)
- HCG4 (HLA complex group 4)
- FAM163A (family with sequence similarity 163 member A)
- BRCA2 (BRCA2 DNA repair associated)
- PLXND1 (plexin D1)
- DRD1 (dopamine receptor D1)
